Gene list: Lncrna-Ak096729 Stabilizing Specifying Pattern GSE129950 1
Species: Homo sapiens
Database: Enrichr library RNAseq Automatic GEO Signatures Human
Study: GSE129950
Set type: genes differentially expressed between conditions of a GEO RNA-seq study

Up-regulated or higher (250):
DLG3, DISC1, ACOX2, NT5E, PDCD4, PERP, MR1, STK38, BDH2, CPT2, POF1B, ETS2, ZER1, SESN2, RIGI, EVPL, KIAA1217, ZNF512, GPBP1L1, GPCPD1, SLC7A8, NCKAP5L, ADD3, LGALS8, USPL1,
SELENBP1, TPP1, TOMM34, SLC7A2, AFF1, IGF2, GNPDA1, H1-2, TRANK1, SLC25A27, OGFR, MAGT1, KIZ, ABRAXAS1, PIWIL1, TM7SF2, LGALS9, ZBTB4, BATF2, RAC1, SLC6A20, GCC2, LIMS1, CCDC92, ABAT,
COL17A1, MAN1A1, OAT, ARHGAP12, ZFYVE26, THBS1, CDH17, CEMIP2, TRIM5, PBXIP1, CCDC69, RBM5, FKBP10, AUTS2, YAP1, SP110, CREBRF, IFNGR1, CTNND1, EEF1A2, CALCOCO1, STX3, HSD3B1, SLC12A2, HERC5,
HSDL2, MOB3C, TRIM69, CLCN3, SLC35E2B, IFT27, GLG1, SIDT1, IP6K2, LNX1, SHC1, SARM1, UBE2H, INPP1, HABP4, TOB2, EDAR, DNHD1, HERC6, USH1C, TSPAN5, HBP1, SEMA3A, GOLGA2, FAM111A,
ATF7, ZNF711, VGLL4, ZNF629, FOXN3, C9orf152, KDM5B, MKNK2, RHOBTB3, NCSTN, DPP4, ARID5B, MTRNR2L8, SEMA3C, SYTL2, ATP6V1G1, ZNF680, KDM4A, ABCC3, PRAP1, ZFP36L1, TGFBR3, MXRA8, CEMIP, TRIM56,
KDM2A, VIL1, MTRNR2L1, SIPA1L1, ABCB1, GDF11, TXNIP, MXD4, SAMD5, SP100, GYS1, CASP7, VPS26C, RASSF3, EVX1, TMEM198B, BTN3A1, TLE4, CEP170, APCDD1, IGFBP4, CREBL2, EPB41L2, KIAA0319L, SESN3,
ACSL5, RPS6KC1, DPEP1, CLDN2, ERAP2, VWA2, PHLDA1, DCAF6, MVP, TGOLN2, ARRDC4, ATG14, PNRC1, DOC2A, CD22, DENND5A, NKD1, SERPINE1, KLHDC3, MTRNR2L12, PLIN2, ABCC5, ITPR2, SERPINB1, NFE2L1,
NIPSNAP1, VPS25, GANAB, PRSS23, ATRX, MMP24OS, MEX3A, VSIG10, KDM6B, HLA-E, NRP1, LRCH1, PGPEP1, PKP2, PHLPP1, WBP1L, MGAT5, HEPH, TNFRSF19, SNTB1, WDR45, PCCA, HADHB, TRIOBP, TSC22D1,
TBX3, OSBP, TTC17, PLK2, ACSL6, IFIT1, IGF2R, SH3PXD2A, PODXL2, G3BP2, SIDT2, PAPSS2, TPM4, TFPI, ZNF608, TRIM38, TMEM45B, RP11-206L10.2, PTCH1, BST2, SOX4, GPR35, ANKRD24, TGFBR2, PON2,
SH3D19, UGT8, RBMS2, RHOB, BTG2, DNASE1, ADAM19, GLS, TUBA1A, DENND4C, CASP4, IL18, DDX60L, PTGS2, RAB17, HSD17B4, C1RL, GNS, SLC30A1, MUC13, UGT1A1, DIP2C-AS1, REG4, STAT2, ALDH1L1

Down-regulated or lower (250):
ABCE1, AIF1L, ALYREF, ANLN, APLP2, APOBEC3B, ARHGAP11A, ARPP19, ASF1B, ASPM, ATAD2, AURKA, AURKB, BIRC5, BLM, BPNT2, BRCA1, BRCA2, BRI3BP, BUB1, BUB1B, CA2, CBFB, CCDC47, CCNA2,
CCNB1, CCNB2, CCND1, CCNF, CCT7, CD9, CDC20, CDC25C, CDC45, CDC6, CDC7, CDCA2, CDCA3, CDCA5, CDCA8, CDK1, CDKN3, CENPE, CENPU, CEP55, CHAF1B, CIP2A, CIT, CKAP2, CKAP2L,
CKS1B, CLSPN, CNOT8, COLGALT1, CORO2A, CPAP, CTSL, DDX11, DDX39A, DEK, DEPDC1, DGCR8, DIAPH3, DLGAP5, DNA2, DNMT1, DTYMK, E2F7, EBNA1BP2, ECT2, EIF1AX, EIF4EBP2, ENDOD1, ENOPH1, ESPL1,
EXO1, FAF2, FAM111B, FANCA, FANCD2, FANCG, FANCI, FAT1, FEN1, FKBP4, FOXM1, GEN1, GINS4, GLO1, GLUL, GMNN, GSTM4, GTSE1, H2AZ1, H3-3B, HJURP, HMGB1, HMGB2, HMMR, HNRNPA3,
HNRNPAB, HPSE, HR, IGSF3, INCENP, IQGAP3, ITGAV, KIAA0040, KIAA1191, KIF11, KIF14, KIF18B, KIF20A, KIF22, KIF23, KIF26A, KIF2C, KIF4A, KIFC1, KNL1, KNSTRN, KPNA2, KREMEN1, LDHA, LIG1,
LMNB1, LRP8, LRRC58, MAD2L1, MCM10, MCM2, MCM3, MCM4, MCM5, MCM6, MCM7, MCMBP, MELK, MKI67, MRPL11, MRTO4, MTA2, MYBL2, NCAPD2, NCAPD3, NCAPG, NCAPG2, NCAPH, NDC1, NEK2,
NEMP1, NEURL1B, NRAS, NUF2, NUP50, NUSAP1, ORC1, OXCT1, PA2G4, PARP1, PASK, PBK, PCNA, PIF1, PIMREG, PKMYT1, PLK1, PLK4, PLP2, POLD1, POLE, POLQ, PRC1, PREB, PRKDC,
PRPS2, PRR11, PSRC1, PTPMT1, PTTG1, PYGL, RAB15, RAB5B, RACGAP1, RAD23B, RAD54L, RANBP1, RCN1, RCOR1, RECQL4, RFC3, RFC4, RFC5, RNASEH2A, RNF6, RP11-673C5.1, RRM1, RRM2, RTKN2, SACK1D,
SAPCD2, SAR1A, SDC1, SEC14L1, SELENON, SHCBP1, SKA1, SKA3, SLC44A1, SLC71A2, SMC1A, SMC2, SMC4, SNRPD3, SPAG5, SRXN1, SSRP1, TACC3, TCEA1, TCF19, TEDC1, TFAM, TICRR, TIMELESS, TMPO,
TMX1, TOP2A, TP73, TPX2, TRIP13, TROAP, TTK, TUBA1B, TUBB4B, TUBB6, TUBG1, TYMS, UBE2C, UBE2L3, UBE2V2, UGDH, UHRF1, USP1, VEGFB, VRK1, WDR62, WDR76, WEE1, ZNF185, ZWINT
